CPC008 A375 24H-rottlerin ncgc00025228-11-10.0
Homo sapiens, Enrichr library LINCS L1000 Chem Pert

Set type: genes differentially expressed after treatment with a drug or compound
Resource: https://clue.io/

Up-regulated or higher (80):
NPRL3, DCAF10, EP300, ARL6IP4, P2RY13, IQCH, CACNA1I, ARHGAP28, ACOT9, FBLN2, CASQ1, C5, EGF, EPHB2, ING1, ADAP2, PTPN13, KIF18B, APEH, MAGEB2, KAT7, RIDA, TMEM258, CBLL1, PPP4C,
CACNG4, ANKRD12, KHDRBS3, ASAP2, MAU2, ARID5A, CUL9, PDS5A, ME2, ASRGL1, ADCY1, ALDOB, CD81, CABP5, GABRP, CASKIN2, IGHM, ADCY2, UBE2C, BNC2, PRY, DR1, NRG1, GAPDH, PPP6R1,
BMP15, ERLIN1, CLN3, FZD2, TGFB1, DECR2, UBR7, HUNK, STXBP2, LGALS8, FGA, MIR9-1HG, MTERF3, GLRX, NCK2, CBFA2T2, C2CD5, ERBIN, MAIP1, B3GALT1, IGHA1, CDHR1, ANKRA2, ZNF91, THAP11,
TAFAZZIN, PTK2B, KNL1, DTL, GM2A

Down-regulated or lower (93):
MTCL1 GULP1 INPP4A ADGRE5 OGG1 PRAMEF11 CCDC33 PPWD1 DENND3 PPIL2 RAB11FIP2 WASHC4 CRIPT ARMH3 USP7 FRMPD4 C2orf68 MFSD1 RETREG2 ASIC2 PRAMEF12 EBP ADRB2 TMCO1 MELK
BCL6 AKTIP KAZALD1 KRT5 GART ARL1 MRPS16 WIPI1 DLEC1 C2orf72 CREB3L1 FZR1 NUP188 LSR GPD2 ATP2C1 ETF1 CGREF1 ALPK1 DOCK6 FOXN3 CCL18 B4GALT3 EDEM1 ADCY9
ZNF586 ZNF813 ABR BMAL1 CNOT6 FCAR SOX11 SMYD3 DENR CLCN7 CD6 ATG9A PIP4K2A CLN3 BTF3 DUSP4 AHCYL2 HNRNPL EAF2 OPLAH RAB4A CISD1 CDC42BPA MAPKAPK2 OCEL1
CD58 SMARCA4 ADM KCNK15 INPP1 CLCN4 ASB1 CORO1A ATP9A PIN1 MAPKAPK5 CYLD ACSBG1 CREBZF CCDC40 AKAP6 DCP1A NR4A3
